Genome-Scale Mast Lineage-Affiliated Experiments GSE48085 1
Mus musculus, Enrichr library RNAseq Automatic GEO Signatures Mouse

Study: GSE48085
Set type: genes differentially expressed between conditions of a GEO RNA-seq study

Up-regulated or higher (249):
Abcb1a, Abcb1b, Adamtsl3, Adgre5, Adgrg7, Adora3, Aga, Ahr, Akap17b, Akr1c12, Akr1c13, Aldh1l1, Aldh3a1, Aldoc, Alox5, Ampd3, Ankrd50, Ano3, Anpep, Arhgap28, Arhgap4, Arhgef12, Arhgef28, Asphd2, Atp1b1,
Atp8b5, Avil, Basp1, Ca12, Ca13, Ca8, CAAA01147332.1, Cacnb4, Cacng8, Cadm3, Camk1, Capg, Casp1, Ccr1, Cd200r3, Cd276, Cd300lf, Cd55, Cd9, Cd96, Cep126, Chn2, Chsy1, Cited4, Cma1,
Cma2, Cobl, Col6a3, Cpa3, Creb3l1, Cst7, Ctsc, Cul9, Cx3cr1, Cyp11a1, Cyp1b1, Cytip, Ddc, Decr1, Dgki, Dhrs1, Dlg2, Dnaaf3, Dnah7a, Dnaja4, Dnm3, Ece1, Eci2, Ednra, Emb,
Emilin2, Enah, Enc1, Entpd1, Epcip, Ero1a, Fam110c, Fbxl21, Fcer1a, Fermt2, Flt3l, Furin, Fxyd5, Gas7, Gask1b, Glul, Gm13394, Gm15772, Gm2a, Gm4735, Gm7336, Gngt2, Gp1ba, Gpr141, Gpx3,
Gsdmd, Gsn, Gstk1, Gzmb, Herc3, Hipk3, Homer2, Hs3st1, Hs6st2, Hspg2, Htatip2, Id2, Ids, Ier3, Ifi27l2a, Igfbp5, Ighv1-23, Ikzf4, Il1rl1, Il4ra, Inpp4b, Itgb7, Itih5, Itm2b, Itpr2,
Kcnk5, Kcnn4, L1cam, Lama5, Ldaf1, Lgals3, Lgals3bp, Lmna, Lpcat2, Lpxn, Ltc4s, Ly6e, Man2b2, Maob, Mapk7, Mcpt4, Mctp1, Mdfic, Meis2, Mitf, Mns1, Ms4a2, Msh5, Mt2, Mtap,
Mtss1, Naaa, Ncf1, Ncoa4, Neb, Nqo1, Nucb1, Nucb2, Oaf, Otulinl, P2rx4, P2ry14, P4ha1, Padi2, Pakap, Papss2, Pde1c, Pdlim5, Pepf, Pik3cd, Pik3r6, Pirb, Pla2g7, Plau, Plekhb2,
Plxdc2, Ppm1h, Prkca, Prkcb, Prnp, Prxl2a, Ptms, Ptpn13, Ptprg, Radx, Rasgrp4, Rgl3, Rgs10, Rgs13, Ripk3, Rnase6, Rnf128, Rpl34, Rprm, Rps18-ps5, Rps18-ps6, Rpsa-ps10, Rtl8c, Samd13, Scin,
Sdr42e1, Sec24d, Serinc3, Serpinb1a, Slc18a2, Slc2a6, Slc30a2, Slc38a12, Slc7a4, Smpx, Socs1, Socs2, Spink2, Spint1, Spns3, Srxn1, Stk39, Suox, Syngap1, Sytl2, Sytl3, Tbxas1, Tesc, Tiam1, Tiam2,
Tiparp, Tmem132e, Tmem233, Tmem273, Tmem51, Tmem98, Tmtc2, Tph1, Tpsab1, Tpsb2, Tpsg1, Trgc1, Tshz3, Tsnax, Ttc12, Ttc39b, Tubb2a, Tyrobp, Unc5b, Vwa5a, Xbp1, Xlr4b, Zbtb4, Zfp677

Down-regulated or lower (250):
1700025G04Rik, Abca3, AC133103.1, Adgra3, Adgre4, Adgrg1, Afap1l1, Ahcyl2, Ank3, Ankrd10, Ass1, B3gnt5, BC002163, BC035044, BC055324, Bcl11a, Bcl2l14, Ca1, Calcrl, Cand2, Cap2, Carmil2, Caskin2, Casz1, Ccdc125,
Ccm2l, Cd48, Cdca7, Cdt1, Cebpa, Cfap57, Ckap4, Clec4e, Cnn3, Coro2b, Csf3r, Csgalnact1, Ctnnal1, Ctse, Cxcr4, D930020B18Rik, Dach1, Dlg3, Dmrta2, Dnai1, Dnmt3b, Dnph1, Dok2, Dtl, Dusp15,
Ebi3, Emid1, Eml4, Eng, Ephb2, Exoc3l, Exoc3l2, Fam181b, Fap, Far2, Fchsd2, Fhl1, Fkbp1a, Fnbp1l, Foxa1, Fut7, Fut8, Gcnt2, Gm10182, Gm10709, Gm11868, Gm12191, Gm13841, Gm19426, Gm21596,
Gm26712, Gm3411, Gm3558, Gm3636, Gm8210, Gm826, Gm8281, Gng11, Gpc3, Gpr132, Gramd2b, Grap, Gypa, H2ac12, H2ac14-ps, Hif3a, Hmga1b, Hmga2, Hmgn1, Hoxa5, Hoxa6, Hoxd3, Hoxd4, Hoxd8, Ica1,
Icam2, Ifi203, Igf1r, Igf2bp3, Igfbp4, Inf2, Isl2, Itga4, Itga6, Itgal, Itgb3, Kcnk12, Kifap3, Klhl23, Lamtor3l, Lancl3, Lhx2, Lin28b, Lmo1, Lmo2, Lst1, Ltbp1, Maged1, Map3k19, Marcksl1,
Mc5r, Mdfi, Mdga1, Med24, Megf8, Mex3a, Mfsd2b, Mgat5, Mid1, Mndal, Mphosph8, Mpl, Mpo, Msh2, Mtcl2, Myct1, Ncoa4-ps, Nefh, Nf1, Nlrp1b, Nme4, Npnt, Obsl1, Or6p1, Pbx1,
Pcdhgc3, Pdgfrb, Pdzph1, Peak1, Pf4, Pgap4, Pgm5, Pik3c2b, Pkdcc, Pak1, Plcb4, Plekha7, Plscr3, Plxna1, Plxnc1, Pou2f2, Ppic, Ppm1l, Ppp1r26, Prdx6, Prex1, Prkch, Prkd3, Prodh, Prr5,
Ptger2, Ptk7, Tns1, Ralgps2, Rbpms, Rbpms2, Rcc2, Rcsd1, Rev1, Rhobtb3, Rnps1-ps, Robo3, Rpl30-ps9, Rpl34-ps1, Rrp1b, Rtkn, S1pr1, Sell, Septin6, Sh2d5, Six1, Slc14a1, Slc35d3, Slc39a10, Slc43a1,
Slco3a1, Smad3, Smim10l2a, Smo, Sorbs3, Sort1, Sox4, Spns2, Spock2, Spta1, Srgap3, St3gal1, Stk26, Tbc1d16, Tbkbp1, Tcf4, Tfpi, Tgfbr3, Tgif2, Thsd1, Tie1, Tmem119, Tmem176a, Tmem176b, Tmem252,
Tpm3-rs7, Traf4, Treml1, Trim71, Tspan3, Ttc7, Ttll4, Ugt1a7c, Ugt1a8, Vangl2, Vash2, Vav3, Wwc2, Xk, Zbtb16, Zc3hav1l, Zfp1004, Zfp326, Zfp354c, Zfp385a, Zfp462, Zfp57, Zfp608, Zfp711, Zhx2
